Gene list: Valsartan-1000 mg/kg in Corn Oil-Rat-Heart-1d
Species: Rattus norvegicus
Database: Enrichr library DrugMatrix
Set type: genes differentially expressed in rat or human cells and tissues after a compound
Resource: https://ntp.niehs.nih.gov/drugmatrix/

Up-regulated or higher (286):
Abtb2, Acad8, Acadm, Acadvl, Acta1, Acta2, Adamtsl4, Adgre5, Adra1b, Adra2b, Agl, Agrn, Ak3, Akr1a1, Akr1b1, Akt2, Alpk3, Anapc2, Ankrd9, Aoc3, Apoe, Arf5, Arhgap21, Asic3, Atp1a2,
Atp5f1d, Atp5mf, Banf1, Baz1b, Bhlhe41, Brd2, Bsg, Btbd2, Btbd8, Cabs1, Calm3, Casq2, Cavin3, Cbx6, Ccdc47, Cd36, Cd63, Chd4, Chrna1, Clcnka, Clic2, Clic5, Clu, Coa5, Col5a1,
Copa, Copz1, Coq10a, Crat, Cryab, Csrp3, Ctbp1, Ctdsp1, Cyp4b1, Ddx1, Dennd4b, Dennd5a, Desi2, Dhrs1, Dlc1, Dpf1, Dsp, Dusp2, Ehd2, Eif4ebp1, Fabp4, Fbxw11, Fgf9, Fhl2, Folr1,
Furin, Gatad2b, Gda, Ghdc, Git2, Gmppa, Gnb1, Golga4, Gpc1, Gpcpd1, Gpx3, Gsta2, Gstp1, Hacd1, Hadhb, Hal, Hcfc1r1, Herpud1, Hfe, Hhatl, Higd2a, Hipk1, Hipk2, Hrc, Hspa8,
Hspb8, Idh3g, Inha, Isca2, Itgb1bp2, Itm2c, Jam2, Jup, Kansl2, Katnbl1, Kcna2, Kcnk3, Kdelr1, Khk, Lamp1, Lamtor1, Ldhb, Leng9, Lmod2, LOC685548, Lrp1, Ltbp4, Macrod1, Maf1, Map1a,
Map2k5, Map3k12, Map4k2, Mat2b, Mgp, Micos10, Mims1, Mllt6, Mmp2, Mmrn2, Mrps5, Mxd4, Mybpc3, Myh9, Naxe, Ndufa10l1, Ndufb8, Ndufs7, Nedd4, Nedd8, Nipsnap1, Nisch, Npc2, Nr3c1, Nrbp2,
Nudt16l1, Numa1, Numb, Obscn, Orm1, Oxa1l, Oxr1, P4ha2, Pabir1, Pcmtd2, Pcsk6, Pdk1, Pdrg1, Per1, Perp, Phlda3, Phldb1, Phospho1, Pip5k1c, Pitpnm1, Plec, Plekha6, Plxnb1, Pnpla2, Pnrc1,
Pnrc2, Polr2c, Postn, Ppif, Ppp1ca, Ppp1cc, Ppp1r18, Ppp2r1b, Ppp3r1, Prdx1, Prdx2, Prodh1, Prph, Psmb10, Psmb3, Psmb7, Psmd11, Psme1, Tep1, Pth2r, Ptp4a3, Pts, R3hdm2, Rabl6, Rai14,
Ramp2, Rangrf, Rapgef5, Rere, Rhcg, Rhot1, Rmnd5a, Rnf10, Rpl12, Rpl23, Rpl39, Rps11, Rrad, Rraga, Rrp7a, Rtn2, S100a1, S100a4, Samm50, Schip1, Scmh1, Scn7a, Selenop, Shank3, Slain2,
Slc25a20, Slc25a3, Slc25a4, Slc4a3, Slc6a8, Slc7a9, Sln, Slpi, Smtn, Snx33, Sptbn1, Srp68, Srsf5, Stat2, Stmp1, Sult1e1, Sycn, Tbc1d2b, Tcea3, Tgfb3, Timp2, Tjp1, Tle5, Tln1, Tmem109,
Tmem14c, Tmem212, Tmem256, Tmem38a, Tmem50b, Tmem82, Tmt1a, Tnfsf12, Tnni3, Tns1, Tp53i13, Tprg1l, Tpsb2, Tpt1, Trak2, Trim28, Trim63, Trip10, Trrap, Ttn, Txnip, Ubqln4, Ubr4, Ucp2, Usf2,
Usp2, Usp5, Vegfb, Vps29, Wbp2, Wipf3, Ybx1, Ypel3, Ywhag, Zc3h7b, Zfp418

Down-regulated or lower (313):
Acaa2, Acadl, Acat1, Acot13, Acsl1, Actn2, Actr10, Adora3, Adprhl1, Adsl, Auh, Aifm1, Alas2, Aldh6a1, Alkbh3, Amfr, Ankmy2, Ankrd10, Ankrd13c, Anxa1, Anxa5, Ap1s2, Apln, Araf, Arf4,
Arid2, Arl2bp, Arl6ip5, Arl8b, Atp1b1, Atp5f1c, Atp5mc1, Atp5mc2, Atp5mc3, Atp5po, B3galnt1, Baat, Babam2, Bag3, Bfar, Bpgm, Bpnt1, Btbd1, Btf3, Btg2, Bzw2, C1qbp, C7h8orf82, Calm2, Cav1,
Cavin2, Ccdc141, Ccdc43, Ccnd2, Ccng1, Ccz1, Cd74, Cdc50a, Cdv3l1, Cfap20, Chchd3, Chmp5, Chpt1, Chst10, Churc1, Ciao2b, Cidea, Ckm, Clpx, Cnn3, Coprs, Cops2, Cops4, Coq3, Cox6a2,
Cox7b, Cox8b, Cpt1b, Cr1l, Cs, Cstb, Cul3, Cycs, Dcn, Ddx6, Depp1, Dlat, Dnaja2, Doc2g, Dstn, Dusp3, Dusp7, Dync1i2, Dync1li2, Dyrk2, Echs1, Eef1b2, Efr3a, Ehd1, Ehd4,
Enc1, Esd, Fads3, Fbxo9, Fermt2, Fhl1, Fth1, Fundc1, Fyttd1, Gbe1, Gdi2, Gfm1, Gja1, Glod5, Glul, Gspt1, Gtf2h5, Hdip1, Hibadh, Hip1, Hltf, Hmgn1, Hnrnpk, Hnrnpm, Hprt1,
Hrg, Hspa5, Hspb6, Hspe1, Htra3, Ibsp, Inhbe, Inpp5a, Irf2bpl, Kank1, Kcnt1, Kgd4, Klc1, Klf9, Klhl41, Kmt2b, Krcc1, Lage3, Lamb1, Ldha, Ldhal1, Lman1, Lmcd1, LOC690109, Lrpprc,
Lrrc4b, Lrrfip1, Lsm14a, Ltap1, Mag, Manf, Mcee, Mdh1, Mdh2, Mfn2, Mlip, Mphosph8, Mrpl41, Mrps23, Mrps30, Mrps33, Mrps35, Msl3, Mtmr2, Mtx2, Myl3, Mypn, Napa, Ndufa3, Ndufa5,
Ndufb10, Ndufb11, Ndufb5, Ndufb7, Ndufs6, Ndufv2, Nexn, Nfib, Nlgn2, Nme2, Nrep, Ola1, Pacc1, Pacsin3, Palm2akap2, Park7, Pcbp1, Pcca, Pdia3, Pdk2, Pdlim1, Pecr, Pgam1, Pgk1, Phb2,
Pklr, Plpbp, Plpp3, Pmpca, Popdc2, Ppargc1a, Ppfibp1, Ppp1cb, Ppp1r3c, Ppp2cb, Psma5, Psmc2, Psme2, Ptcd3, Ptpn11, Pxmp2, Qki, Rab5if, Rbbp7, Rbis, Rbm18, Rbm39, Rbm8a, Retreg1, Retsat,
Rnase4, Rnf130, Rpl10, Rpl32, Rpl6, Rps15, Rps19, Rps6, Rps8, Rpsa, S100a16, Sdcbp, Sdf4, Sdhd, Secisbp2l, Selenof, Selenoh, Selenow, Serbp1, Serf2, Sert1, Sh3bgr, Slc4a1ap, Smad5, Smim7,
Snrnp27, Snw1, Sod1, Son, Sorbs1, Sorbs2, Sparc, Sparcl1, Stard7, Stau2, Stmn1, Sub1, Swi5, Sypl1, Tacr1, Tagln2, Tceal8, Tcf4, Tcp1, Tfrc, Tgm2, Timm10, Timm21, Timm23, Timm8a1,
Tmcc2, Tmed9, Tmem11, Tmem126a, Tmod1, Tmod3, Tomm22, Tpm4, Trappc13, Trim72, Tsc22d4, Tsen34, Tspan12, Tspan3, Tubb4b, Uba2, Ube2j2, Ubl3, Ugp2, Uqcrc2, Uqcrh, Urod, Use1, Usp14, Usp28,
Vdac2, Vdac3, Vegfa, Wdr1, Wdr13, Wsb2, Ybx3, Ywhah, Zc3h15-ps3, Zeb1, Zfand6, Zfp330, Zfp36l1
